# IRX5 KO MOUSE GSE38826 CREEDSID GENE 2744 DOWN

Organism: Mus musculus (genes given as human orthologs)
Source: ChEA3 benchmark signatures
Content: genes that go down after a single transcription factor is knocked out, knocked down or overexpressed (GEO study)

Genes (185):
ACKR5, ADGRG6, ADGRL4, AIM2, AIRN, ALPK1, AMT, ANPEP, ARAP3, ARHGEF15, B3GNT3, BCL6B, CALML4, CAV1, CCDC125, CCDC3, CD93, CDH5, CDH9, CDKN1C, CEMIP2, CFH, CIMAP3, CLCA1, CLCA2,
CLDN11, CLEC9A, CNIH2, COMP, CPED1, CPNE2, CTSK, CTSO, CYTL1, DOCK6, DOCK9, DPP4, EBF1, ECM1, ECM2, ECSCR, EDNRB, EGFL7, ELL2, ELMO1, EMCN, EMP1, ENG, EPAS1, ETS1,
ETS2, FABP5, FGD5, FGF7, FLI1, FLT1, FREM1, FSCN1, GATM, GBP4, GIMAP1, GIMAP5, GIMAP6, GJA4, GMDS, GNGT2, GRIP1, GTF2H3, H2AC6, HAPLN1, HCN1, ICAM2, IFI27, IGFBP4, IGFBP5,
IL15, INPP5D, INSYN2A, ITGA6, ITGA8, KCNC2, KCNT2, KDR, KLHL4, KLHL6, LBP, LXN, LY96, LYN, MALL, MAP3K11, MEAF6, MEST, METTL1, MIR140, MIR154, MIR15B, MIR19A, MIR218-1, MIR340,
MIR379, MIR505, MIR99A, MIRLET7D, MMRN2, NAGA, NECAP2, NNAT, NPR3, NPVF, OLFML3, OSTM1, PABIR2, PALM, PALMD, PCDHB12, PDE7B, PECAM1, PF4, PILRA, PLA2G7, PLAC8, PLPP3, PLVAP, PLXNC1,
PLXND1, PREX2, PRIMPOL, PRKCH, PROS1, PRR15, PRRG1, PTGER1, RAB4B, RAP2A, RASA3, RASGEF1B, RASGRP3, RBP7, RGS3, RGS4, RHOJ, RIPPLY3, RNASE12, RPS6KA2, RTP3, S100A16, SALL1, SEMA3A, SH3RF1,
SHE, SLC22A23, SLC24A4, SLC6A6, SLC7A14, SLCO2A1, SMAGP, SNCAIP, SNORA20, SNORA41, SNORD103C, SNORD1B, SNORD58B, SNRK, SOX7, STAB1, STC1, TCF7L1, TEC, TEK, TEX38, TGFBR3, THSD1, TIE1, TLR4,
TM4SF1, TMEM100, TMEM243, TMEM256, TNFRSF18, TRAV19, TSPAN18, UACA, XIST, ZFP69
